Organism: Homo sapiens
Source: Harmonizome dataset NIBR DRUG-seq U2OS MoA Box Gene Expression Profiles
Set type: drug perturbation
Association: gene-drug perturbation associations by differential expression of gene following drug perturbation
Measurement: gene expression by RNA-seq

Increased expression (16):
VAPA, PGP, TNNT1, RPS9, GNAS, PSMB5, COPZ1, ATP5F1E, MORF4L2, CDC20, MYL6, PCBP2, MRPL37, RPL18, GBP5, PRAF2

Decreased expression (5):
COL1A1, ENHO, RPUSD4, ATP11A, GPAT4

Set: AA-91-WB95_10uM
Dose=10uM (Novartis)
